Organism: Homo sapiens
Source: Harmonizome dataset Tahoe Therapeutics Tahoe 100M Perturbation Atlas
Set type: drug perturbation
Association: gene-drug perturbation associations by differential expression of gene following drug perturbation
Measurement: gene expression by RNA-seq

Increased expression (100):
PTGS2, RACK1, NAMPT, HNRNPA2B1, NPM1, MYH9, CANX, HIF1A, AHR, VCL, GLIS3, HSPA5, PLOD2, HSP90AB1, ITGA2, UBR5, MT2A, HMGA2, HIPK2, EXT1, SPTBN1, ZC3H11A, YBX1, PDLIM5, CALM2,
EEF2, NCKAP1, ITGB1, SOD2, ENAH, KMT2C, PRRC2C, IL6ST, YWHAE, SF3B1, FNDC3B, HSPA8, STC2, TOP1, HDLBP, TPM3, SIPA1L1, MKLN1, PHF3, NEK7, APLP2, HNRNPU, EIF3A, RPL26, UBAP2L,
TXNIP, YME1L1, RAB8B, FN1, GOLT1B, OGA, SERINC1, BNIP3L, ERRFI1, SEPTIN9, GPRC5A, WDR43, TFG, FLNA, TAF1D, CDH11, CALR, ARL6IP1, PSMD14, B2M, BICD1, KDM6A, SSBP2, SPAG9, CORO1C,
TPI1, MBD5, ANXA5, CYP1B1, AEBP2, DHX15, RBM39, TIPARP, PLEKHB2, PCMTD1, TPR, TMEM156, IDS, HNRNPC, RANBP2, RASAL2, NUP58, RBM33, RUNX2, HUWE1, NPTN, HELZ, RO60, TOR1AIP2, PABPC1

Decreased expression (100):
GAPDH PTMA VIM HLA-B FTL SQSTM1 TPT1 IFI27 TMSB10 HSP90B1 ZFP36L1 ENO2 PLIN2 RPL35A MRPS6 S100A6 IER3 P4HB ACTG1 LOC102724023 SLC25A37 ITGA1 RPL31 HILPDA RPS6
RPS8 KCNMA1 RPS29 CXCL8 RPL38 SOX4 RPS23 HLA-A RPL9 RPL37 RPS16 POTEF RPS25 RPS11 CHCHD2 FOSB RPS14 TM4SF1 IFI6 CTSD EIF1 CADM1 RPS24 RPS27 FLNB
IGFBP3 PLEKHA5 KPNB1 LMNA S100A10 TMEM165 ZMYND8 NALF1 TOMM7 RPS27A LY6E RPL7A UQCRB RAI14 RPL36A HSPB1 MARCKS CTBP2 NDRG1 RPS13 RPL37A LRRFIP1 RPS15 RPLP2 GCC2
NBEAL1 TUBA1B FOSL1 PPDPF TGFA RPS10 MAP1LC3B YWHAB RPL39 IFITM1 CD44 S100A9 RPLP1 KRT81 DDX18 ZNF395 ITGB4 ATP5F1B RPL28 P4HA2 PIM3 CDK2AP2 SCD RTN4 LGALS1

Gene list: Citalopram (hydrobromide)_SW 900
Citalopram (hydrobromide) perturbation in SW 900 cell line (Tahoe Therapeutics)
